# CPC002 HCC515 6H-ag 825-10.0

Organism: Homo sapiens
Source: Enrichr library LINCS L1000 Chem Pert
Set type: genes differentially expressed after treatment with a drug or compound
Resource: https://clue.io/

Up-regulated or higher (54):
- KLHL35 (kelch like family member 35)
- CEP76 (centrosomal protein 76)
- PHC1 (polyhomeotic homolog 1)
- ABCD3 (ATP binding cassette subfamily D member 3)
- BZW1 (basic leucine zipper and W2 domains 1)
- PTPN21 (protein tyrosine phosphatase non-receptor type 21)
- GBE1 (1,4-alpha-glucan branching enzyme 1)
- TRPM3 (transient receptor potential cation channel subfamily M member 3)
- TICAM1 (TIR domain containing adaptor molecule 1)
- IGHM (immunoglobulin heavy constant mu)
- ABCC6 (ATP binding cassette subfamily C member 6)
- NOS2 (nitric oxide synthase 2)
- DBI (diazepam binding inhibitor, acyl-CoA binding protein)
- CEBPB (CCAAT enhancer binding protein beta)
- DTL (denticleless E3 ubiquitin protein ligase adapter)
- CMAS (cytidine monophosphate N-acetylneuraminic acid synthetase)
- PRR5 (proline rich 5)
- CRBN (cereblon)
- LILRB3 (leukocyte immunoglobulin like receptor B3)
- CHML (CHM like Rab escort protein)
- DOCK6 (dedicator of cytokinesis 6)
- ADM (adrenomedullin)
- YRDC (yrdC N6-threonylcarbamoyltransferase domain containing)
- TIMELESS (timeless circadian regulator)
- CCNC (cyclin C)
- ANO10 (anoctamin 10)
- APBB2 (amyloid beta precursor protein binding family B member 2)
- SNHG20 (small nucleolar RNA host gene 20)
- FBXO7 (F-box protein 7)
- NR3C1 (nuclear receptor subfamily 3 group C member 1)
- GRIN1 (glutamate ionotropic receptor NMDA type subunit 1)
- ZDHHC6 (zDHHC palmitoyltransferase 6)
- EID1 (EP300 interacting inhibitor of differentiation 1)
- TXNRD1 (thioredoxin reductase 1)
- TCTN1 (tectonic family member 1)
- NOTCH2 (notch receptor 2)
- TJAP1 (tight junction associated protein 1)
- IL27RA (interleukin 27 receptor subunit alpha)
- CDK18 (cyclin dependent kinase 18)
- CDK7 (cyclin dependent kinase 7)
- NFIL3 (nuclear factor, interleukin 3 regulated)
- ELOC (elongin C)
- EDA (ectodysplasin A)
- RELB (RELB proto-oncogene, NF-kB subunit)
- TM9SF3 (transmembrane 9 superfamily member 3)
- LEPR (leptin receptor)
- EEF1D (eukaryotic translation elongation factor 1 delta)
- LYST (lysosomal trafficking regulator)
- NR0B1 (nuclear receptor subfamily 0 group B member 1)
- SMYD3 (SET and MYND domain containing 3)
- KCNK5 (potassium two pore domain channel subfamily K member 5)
- TRAM2 (translocation associated membrane protein 2)
- ATG13 (autophagy related 13)
- GNAI3 (G protein subunit alpha i3)

Down-regulated or lower (33):
CLDN7 CIB2 CASP10 BTNL8 IFNGR1 DUSP10 STK10 DRD1 PLEKHM1 GFPT1 HTR3A C1QL1 CACNB1 ATN1 ANKRA2 ATG3 LCP1 B3GALT1 HTR2C EPB41L2 DIMT1 CKLF CREBZF NTRK2 COPS8
ALOX5AP EDN1 BCAT2 PPP6R1 CDH20 GHITM RFC5 HRH4
